CPC016 MCF7 24H-ntncb hydrochloride-10.0
Homo sapiens, Enrichr library LINCS L1000 Chem Pert

Set type: genes differentially expressed after treatment with a drug or compound
Resource: https://clue.io/

Up-regulated or higher (136):
- B9D2 (B9 domain containing 2)
- BHLHE40 (basic helix-loop-helix family member e40)
- COPS7A (COP9 signalosome subunit 7A)
- IL22RA1 (interleukin 22 receptor subunit alpha 1)
- ERLIN1 (ER lipid raft associated 1)
- CLTA (clathrin light chain A)
- HLTF (helicase like transcription factor)
- CCL5 (C-C motif chemokine ligand 5)
- BCL2L10 (BCL2 like 10)
- CACNA1D (calcium voltage-gated channel subunit alpha1 D)
- DAPK1 (death associated protein kinase 1)
- SLC27A3 (solute carrier family 27 member 3)
- FRS2 (fibroblast growth factor receptor substrate 2)
- CALU (calumenin)
- GTF2H3 (general transcription factor IIH subunit 3)
- ASGR2 (asialoglycoprotein receptor 2)
- GPD2 (glycerol-3-phosphate dehydrogenase 2)
- APOC1 (apolipoprotein C1)
- DNMT3L (DNA methyltransferase 3 like)
- DNAJC9 (DnaJ heat shock protein family (Hsp40) member C9)
- XRCC4 (X-ray repair cross complementing 4)
- CDC40 (cell division cycle 40)
- CHRDL1 (chordin like 1)
- CCZ1 (CCZ1 vacuolar protein trafficking and biogenesis associated)
- CFAP45 (cilia and flagella associated protein 45)
- UGGT1 (UDP-glucose glycoprotein glucosyltransferase 1)
- TSPAN3 (tetraspanin 3)
- DLGAP4 (DLG associated protein 4)
- AMACR (alpha-methylacyl-CoA racemase)
- ACAA2 (acetyl-CoA acyltransferase 2)
- C5 (complement C5)
- CRISP1 (cysteine rich secretory protein 1)
- CA12 (carbonic anhydrase 12)
- CLEC4M (C-type lectin domain family 4 member M)
- DCPH1 (damage control phosphatase 1)
- DBP (D-box binding PAR bZIP transcription factor)
- RAC2 (Rac family small GTPase 2)
- CDHR1 (cadherin related family member 1)
- BIRC2 (baculoviral IAP repeat containing 2)
- ADH5 (alcohol dehydrogenase 5 (class III), chi polypeptide)
- CEP72 (centrosomal protein 72)
- CCDC106 (coiled-coil domain containing 106)
- CACYBP (calcyclin binding protein)
- ZNF839 (zinc finger protein 839)
- GHR (growth hormone receptor)
- CAV3 (caveolin 3)
- BTF3P11 (basic transcription factor 3 pseudogene 11)
- CLCN7 (Cl-/H+ antiporter 7)
- IFT81 (intraflagellar transport 81)
- GNB5 (G protein subunit beta 5)
- CA4 (carbonic anhydrase 4)
- LAMA2 (laminin subunit alpha 2)
- JPT2 (Jupiter microtubule associated homolog 2)
- ITPR1 (inositol 1,4,5-trisphosphate receptor type 1)
- ELP4 (elongator acetyltransferase complex subunit 4)
- CHRNG (cholinergic receptor nicotinic gamma subunit)
- SYK (spleen associated tyrosine kinase)
- COIL (coilin)
- TMEM230 (transmembrane protein 230)
- EP400 (E1A binding protein p400)
- CASP6 (caspase 6)
- CEP76 (centrosomal protein 76)
- PTK2B (protein tyrosine kinase 2 beta)
- CR2 (complement C3d receptor 2)
- ASAP2 (ArfGAP with SH3 domain, ankyrin repeat and PH domain 2)
- NAXD (NAD(P)HX dehydratase)
- CCL11 (C-C motif chemokine ligand 11)
- GNAI2 (G protein subunit alpha i2)
- EHMT1 (euchromatic histone lysine methyltransferase 1)
- AOX1 (aldehyde oxidase 1)
- BCLAF1 (BCL2 associated transcription factor 1)
- SH3BP5 (SH3 domain binding protein 5)
- NOTCH1 (notch receptor 1)
- DSG2 (desmoglein 2)
- GYS1 (glycogen synthase 1)
- ANXA2P1 (annexin A2 pseudogene 1)
- DYRK1B (dual specificity tyrosine phosphorylation regulated kinase 1B)
- USP14 (ubiquitin specific peptidase 14)
- IQGAP1 (IQ motif containing GTPase activating protein 1)
- DLGAP1 (DLG associated protein 1)
- AKR1C2 (aldo-keto reductase family 1 member C2)
- C1QB (complement C1q B chain)
- ASCL1 (achaete-scute family bHLH transcription factor 1)
- MSH6 (mutS homolog 6)
- MVB12B (multivesicular body subunit 12B)
- CDC20 (cell division cycle 20)
- ARID5B (AT-rich interaction domain 5B)
- ADCY2 (adenylate cyclase 2)
- ATXN10 (ataxin 10)
- CMKLR1 (chemerin chemokine-like receptor 1)
- EPPK1 (epiplakin 1)
- AMZ2 (archaelysin family metallopeptidase 2)
- PROS1 (protein S)
- DST (dystonin)
- MISP (mitotic spindle positioning)
- DPT (dermatopontin)
- BATF (basic leucine zipper ATF-like transcription factor)
- CACNG5 (calcium voltage-gated channel auxiliary subunit gamma 5)
- DUSP22 (dual specificity phosphatase 22)
- CCR9 (C-C motif chemokine receptor 9)
- APOC4 (apolipoprotein C4)
- XK (X-linked Kx blood group antigen, Kell and VPS13A binding protein)
- CLPX (caseinolytic mitochondrial matrix peptidase chaperone subunit X)
- AMT (aminomethyltransferase)
- CIB2 (calcium and integrin binding family member 2)
- HDAC6 (histone deacetylase 6)
- KANSL1L (KAT8 regulatory NSL complex subunit 1 like)
- CBFA2T2 (CBFA2/RUNX1 partner transcriptional co-repressor 2)
- ABL1 (ABL proto-oncogene 1, non-receptor tyrosine kinase)
- FFAR2 (free fatty acid receptor 2)
- HLF (HLF transcription factor, PAR bZIP family member)
- STK10 (serine/threonine kinase 10)
- ACTB (actin beta)
- CDK2 (cyclin dependent kinase 2)
- DOCK2 (dedicator of cytokinesis 2)
- ARHGAP28 (Rho GTPase activating protein 28)
- FCAR (Fc alpha receptor)
- ATP2B1 (ATPase plasma membrane Ca2+ transporting 1)
- CRADD (CARD and death domain containing adaptor protein)
- GRAMD2B (GRAM domain containing 2B)
- RAP1GAP (RAP1 GTPase activating protein)
- AIPL1 (AIP like 1 HSP90 co-chaperone)
- BLTP1 (bridge-like lipid transfer protein family member 1)
- CIZ1 (CDKN1A interacting zinc finger protein 1)
- AKR1C1 (aldo-keto reductase family 1 member C1)
- CAV2 (caveolin 2)
- ENDOU (endonuclease, poly(U) specific)
- CSF3R (colony stimulating factor 3 receptor)
- DHRS2 (dehydrogenase/reductase 2)
- CCL18 (C-C motif chemokine ligand 18)
- DPYD (dihydropyrimidine dehydrogenase)
- PSMC6 (proteasome 26S subunit, ATPase 6)
- FZD3 (frizzled class receptor 3)
- ASPH (aspartate beta-hydroxylase)
- GMNN (geminin DNA replication inhibitor)
- TCP11L1 (t-complex 11 like 1)

Down-regulated or lower (39):
ACTB, AFF1, ANXA3, APBA1, ARHGDIB, ARL1, ASB1, BCAR3, BMP1, C1orf35, CACNA1I, CACTIN, CD47, CD7, CES3, CSNK1A1, CYP51A1, DCAKD, DLX4, DUSP3, EHD3, ERG, FAM168A, FKBP4, FRAT2,
GFI1B, GPLD1, GTF2E2, JMJD6, KEAP1, NPAS2, NRTN, OXCT1, PIK3CA, SFN, STAT5B, TFDP1, WASHC3, ZC2HC1C
